Organism: Homo sapiens
Source: CM4AI KOLF21J CRISPRi Gene Perturbation Atlas, Harmonizome

Up-regulated genes (225):
LILRB3, CPSF4L, OVOL3, SACK1A, ZNF534, HTR6, RFC4, IL1R1, FRG2C, H3-4, KIF12, OSBPL1A, SCN10A, IL22RA2, AKAIN1, VWA5B2, NAT2, WNT9B, ZNF225, MEIG1, ADRB1, H2BK1, ELAVL4, CACHD1, COL7A1,
LMX1B, ATP2B3, ZNF98, PRAP1, DNASE2B, RUNX3, TRPV5, DNAJC6, MISP, ERFL, CFAP161, BLOC1S6, ASB10, GATA4, RFPL2, SLC9C2, MIGA1, KCNJ16, PATE2, GLUD2, ERAS, NLRP6, TMIGD3, HMGCLL1, SPMAP1,
ZNF581, TRA2B, TEX101, TCIM, DNAAF8, TIMM17A, TSPYL6, RPS26, GCSAML, SLC5A1, SLCO2B1, CNGB1, HSD17B13, OSR2, PDYN, SEC14L3, BCAT1, APOBEC4, LGALS4, S100B, PGBDF, KCNK4, FAM25C, ANKRD34A, ACYP2,
SPINK4, NTNG2, GOLGA8Q, ADAP1, BSX, ALG10B, F13B, VAX2, CALHM5, CRX, TGM7, GBX2, DLX3, TLE6, PGA5, DYDC1, TRPV6, CLCNKB, BPNT1, CHRM1, OLIG1, GPR78, DMRT1, KCNIP1, CGNL1,
LRRN4CL, PDC, ACER1, FRMPD4, CCDC190, COMP, ZNF646, C4orf17, KLHL35, RGL4, F11, OC90, HADHB, PRSS55, SLC25A34, H3C14, NGB, METTL8, CYP17A1, KMT2C, MMP10, HEMK2, TIGIT, BMP3, NHSL1,
PHF2, ASB14, TRPM8, NR0B1, TAS2R50, MGP, DDX59, OSBPL11, IL33, TM6SF1, KCNJ1, TUBB2A, NMBR, RSPH4A, GIPC3, RPS16, RTL5, NR0B2, DNAJC5B, AVPR1B, LHCGR, NOTCH2NLB, GPAT2, ROM1, C10orf90,
SRD5A2, DUXB, COPS6, OR14A2, C9orf152, PIGA, WARS2, KIF2C, ATOH8, ABCD2, TIMM8A, ZNF367, PRM1, TEKT2, NOL7, PTH2, RIMBP2, CHMP7, GREM1, OVOL1, ANXA10, KLRF1, GPR75, FOXD1, FPR2,
SELL, ACKR2, CYBB, INA, GATA3, AQP1, XKR3, PECAM1, GAL3ST2, TECRL, NDE1, CAPN14, PTDSS2, SCG3, ST13, PTK6, SMCO3, RPS19BP1, SLC6A4, ADGRD2, DHX8, SPZ1, CATIP, RAB41, POU3F2,
CELA1, LRP1, MUSTN1, CARD6, LRRC24, OR9Q1, OTULIN, IFNGR2, GDF7, ZC3H12D, LPIN2, KDM4C, EIF2B3, CAPN3, PCDHGB5, HECTD4, LRRC55, LCN1, CREG1, AVPR1A, GPD1, GM2A, GPHB5, SEMA3E, ECH1

Silenced gene: MTRR
